Organism: Homo sapiens
Source: Enrichr library LINCS L1000 Chem Pert
Set type: genes differentially expressed after treatment with a drug or compound
Resource: https://clue.io/

Up-regulated or higher (84):
ABCF2, AKR1C1, ANKEF1, APEH, APOO, AQP4, ARHGAP25, ARHGAP28, ARHGAP35, ARHGEF17, ARID1A, ASIC2, BAG4, BBX, BTN2A2, C11orf71, C1orf116, CARMIL1, CCDC15, CCDC59, CCL18, CCND2, CDC40, CHI3L1, CHMP1B,
CLDN7, COL2A1, COMMD10, CPSF6, CRHR1, DHRS7, DPT, DYRK2, EFCAB11, EI24, EIF1AX, ELAC2, EPAS1, EPS8L1, ESRP2, FAM174C, FBXO9, FGF5, FMO2, FOXF1, GAR1, GATA3, GNAI3, GRIP2, GZMA,
H2AZ2, H2BC4, HERC6, HNRNPDL, HNRNPH2, HOMER2, INKA2, IQGAP1, KCNJ12, MIF, MTCL1, NIPSNAP1, ODR4, P4HA2, PAIP1, PDE4DIP, PEX1, PNP, POLE2, PPIL2, PRCP, PTPRF, PWP1, RAD50, RNH1,
SMNDC1, SPAG7, SPEN, SYK, SZRD1, TAF1A, URI1, USP14, WIPF2

Down-regulated or lower (82):
- AAGAB (alpha and gamma adaptin binding protein)
- ABHD6 (abhydrolase domain containing 6, acylglycerol lipase)
- AGXT (alanine--glyoxylate aminotransferase)
- ATP2A3 (ATPase sarcoplasmic/endoplasmic reticulum Ca2+ transporting 3)
- BFSP1 (beaded filament structural protein 1)
- C3 (complement C3)
- CAPN9 (calpain 9)
- CAPRIN1 (cell cycle associated protein 1)
- CASP1 (caspase 1)
- CBX3 (chromobox 3)
- CCHCR1 (coiled-coil alpha-helical rod protein 1)
- CD7 (CD7 molecule)
- CDC23 (cell division cycle 23)
- CDK1 (cyclin dependent kinase 1)
- CENPC (centromere protein C)
- CLEC4A (C-type lectin domain family 4 member A)
- CMAS (cytidine monophosphate N-acetylneuraminic acid synthetase)
- COL11A2 (collagen type XI alpha 2 chain)
- CPOX (coproporphyrinogen oxidase)
- CRTC3 (CREB regulated transcription coactivator 3)
- CRY2 (cryptochrome circadian regulator 2)
- CRYBB1 (crystallin beta B1)
- CYP2W1 (cytochrome P450 family 2 subfamily W member 1)
- DBR1 (debranching RNA lariats 1)
- DDX47 (DEAD-box helicase 47)
- DICER1 (dicer 1, ribonuclease III)
- DNAH17 (dynein axonemal heavy chain 17)
- DOCK6 (dedicator of cytokinesis 6)
- DTX2 (deltex E3 ubiquitin ligase 2)
- DTX3 (deltex E3 ubiquitin ligase 3)
- ELOVL6 (ELOVL fatty acid elongase 6)
- ELP4 (elongator acetyltransferase complex subunit 4)
- EML3 (EMAP like 3)
- EPB41L1 (erythrocyte membrane protein band 4.1 like 1)
- FAM182B (family with sequence similarity 182 member B)
- FOXO4 (forkhead box O4)
- FRS2 (fibroblast growth factor receptor substrate 2)
- GALR2 (galanin receptor 2)
- GINS3 (GINS complex subunit 3)
- GPR161 (G protein-coupled receptor 161)
- H2BC8 (H2B clustered histone 8)
- HFE (homeostatic iron regulator)
- HHEX (hematopoietically expressed homeobox)
- HSP90B1 (heat shock protein 90 beta family member 1)
- HSPH1 (heat shock protein family H (Hsp110) member 1)
- HUS1 (HUS1 checkpoint clamp component)
- IGHM (immunoglobulin heavy constant mu)
- INPP5B (inositol polyphosphate-5-phosphatase B)
- IPPK (inositol-pentakisphosphate 2-kinase)
- IQCH (IQ motif containing H)
- ITGA2 (integrin subunit alpha 2)
- JMJD7 (jumonji domain containing 7)
- KLHL27 (kelch like family member 27)
- KXD1 (KxDL motif containing 1)
- LAGE3 (L antigen family member 3)
- LYST (lysosomal trafficking regulator)
- MELK (maternal embryonic leucine zipper kinase)
- NAV2 (neuron navigator 2)
- NOTCH1 (notch receptor 1)
- OLFML2B (olfactomedin like 2B)
- P2RY2 (purinergic receptor P2Y2)
- PARD3 (par-3 family cell polarity regulator)
- PHGDH (phosphoglycerate dehydrogenase)
- PLA2G2E (phospholipase A2 group IIE)
- PLPP1 (phospholipid phosphatase 1)
- PNLIPRP1 (pancreatic lipase related protein 1)
- PPID (peptidylprolyl isomerase D)
- PRB1 (proline rich protein BstNI subfamily 1)
- PSMC6 (proteasome 26S subunit, ATPase 6)
- PTBP2 (polypyrimidine tract binding protein 2)
- PTPN13 (protein tyrosine phosphatase non-receptor type 13)
- RABEPK (Rab9 effector protein with kelch motifs)
- RFC2 (replication factor C subunit 2)
- SLC19A4P (solute carrier family 19 member 4, pseudogene)
- SLCO5A1 (solute carrier organic anion transporter family member 5A1)
- TAPBPL (TAP binding protein like)
- UBR7 (ubiquitin protein ligase E3 component n-recognin 7)
- ULK2 (unc-51 like autophagy activating kinase 2)
- XK (X-linked Kx blood group antigen, Kell and VPS13A binding protein)
- ZNF355P (zinc finger protein 355, pseudogene)
- ZNF586 (zinc finger protein 586)
- ZNF783 (zinc finger protein 783)

Gene list: CPC004 MCF7 6H-BRD-K36055864 (cycloheximide)-10.0
